# CPC017 HT29 6H-geldanamycin-10.0

Organism: Homo sapiens
Source: Enrichr library LINCS L1000 Chem Pert
Set type: genes differentially expressed after treatment with a drug or compound
Resource: https://clue.io/

Up-regulated or higher (136):
- DSE (dermatan sulfate epimerase)
- MAPKAPK5-AS1 (MAPKAPK5 antisense RNA 1)
- STX1A (syntaxin 1A)
- PHGDH (phosphoglycerate dehydrogenase)
- AKR1C2 (aldo-keto reductase family 1 member C2)
- CDKL1 (cyclin dependent kinase like 1)
- DCAF10 (DDB1 and CUL4 associated factor 10)
- CHST5 (carbohydrate sulfotransferase 5)
- DTX3 (deltex E3 ubiquitin ligase 3)
- CPED1 (cadherin like and PC-esterase domain containing 1)
- CHEK2 (checkpoint kinase 2)
- ALOX15 (arachidonate 15-lipoxygenase)
- HSP90B1 (heat shock protein 90 beta family member 1)
- BAHD1 (bromo adjacent homology domain containing 1)
- MAIP1 (matrix AAA peptidase interacting protein 1)
- OSER1 (oxidative stress responsive serine rich 1)
- FBXO24 (F-box protein 24)
- ERLIN1 (ER lipid raft associated 1)
- PGRMC1 (progesterone receptor membrane component 1)
- HLA-B (major histocompatibility complex, class I, B)
- RETREG2 (reticulophagy regulator family member 2)
- YJU2 (YJU2 splicing factor homolog)
- FOXE1 (forkhead box E1)
- FGA (fibrinogen alpha chain)
- TMEM39B (transmembrane protein 39B)
- GID8 (GID complex subunit 8 homolog)
- DPM2 (dolichyl-phosphate mannosyltransferase subunit 2, regulatory)
- RPA2 (replication protein A2)
- BSPRY (B-box and SPRY domain containing)
- CSHL1 (chorionic somatomammotropin hormone like 1)
- CCL25 (C-C motif chemokine ligand 25)
- IARS1 (isoleucyl-tRNA synthetase 1)
- ASRGL1 (asparaginase and isoaspartyl peptidase 1)
- FDFT1 (farnesyl-diphosphate farnesyltransferase 1)
- VEGFD (vascular endothelial growth factor D)
- HSPH1 (heat shock protein family H (Hsp110) member 1)
- FUBP1 (far upstream element binding protein 1)
- HNRNPH2 (heterogeneous nuclear ribonucleoprotein H2)
- FKBP15 (FKBP prolyl isomerase family member 15)
- PKP3 (plakophilin 3)
- CORIN (corin, serine peptidase)
- ITGB5 (integrin subunit beta 5)
- BBLN (bublin coiled coil protein)
- MIA2 (MIA SH3 domain ER export factor 2)
- EDA (ectodysplasin A)
- BRD3OS (BRD3 opposite strand)
- C2CD5 (C2 calcium dependent domain containing 5)
- PLS1 (plastin 1)
- C1orf56 (chromosome 1 open reading frame 56)
- GRM4 (glutamate metabotropic receptor 4)
- CASKIN2 (CASK interacting protein 2)
- GPRASP1 (G protein-coupled receptor associated sorting protein 1)
- XPNPEP2 (X-prolyl aminopeptidase 2)
- CXCL10 (C-X-C motif chemokine ligand 10)
- HDC (histidine decarboxylase)
- ACTN2 (actinin alpha 2)
- CDHR1 (cadherin related family member 1)
- HCRTR2 (hypocretin receptor 2)
- JUN (Jun proto-oncogene, AP-1 transcription factor subunit)
- ASCC1 (activating signal cointegrator 1 complex subunit 1)
- CFLAR (CASP8 and FADD like apoptosis regulator)
- ZNF586 (zinc finger protein 586)
- NREP (neuronal regeneration related protein)
- MELK (maternal embryonic leucine zipper kinase)
- FNBP1 (formin binding protein 1)
- DICER1 (dicer 1, ribonuclease III)
- AKAP8L (A-kinase anchoring protein 8 like)
- DDAH2 (DDAH family member 2, ADMA-independent)
- H2AC11 (H2A clustered histone 11)
- IFNA2 (interferon alpha 2)
- DAG1 (dystroglycan 1)
- FBN1 (fibrillin 1)
- PTK2B (protein tyrosine kinase 2 beta)
- ATP11B (ATPase phospholipid transporting 11B (putative))
- C5 (complement C5)
- DVL1 (dishevelled segment polarity protein 1)
- TPM1 (tropomyosin 1)
- CRTAP (cartilage associated protein)
- SPACA9 (sperm acrosome associated 9)
- DNMT3L (DNA methyltransferase 3 like)
- RRP8 (ribosomal RNA processing 8)
- CEP68 (centrosomal protein 68)
- PRKAG2 (protein kinase AMP-activated non-catalytic subunit gamma 2)
- C6orf62 (chromosome 6 open reading frame 62)
- GRK6 (G protein-coupled receptor kinase 6)
- CFH (complement factor H)
- FAM168B (family with sequence similarity 168 member B)
- CRB1 (crumbs cell polarity complex component 1)
- ENSA (endosulfine alpha)
- IGHM (immunoglobulin heavy constant mu)
- UBE2L6 (ubiquitin conjugating enzyme E2 L6)
- CENPC (centromere protein C)
- GADD45A (growth arrest and DNA damage inducible alpha)
- HEPH (hephaestin)
- EPN2 (epsin 2)
- ACLY (ATP citrate lyase)
- CASQ2 (calsequestrin 2)
- CCDC144A (coiled-coil domain containing 144A)
- FRS3 (fibroblast growth factor receptor substrate 3)
- CD40 (CD40 molecule)
- BUB1 (BUB1 mitotic checkpoint serine/threonine kinase)
- FGG (fibrinogen gamma chain)
- TMEM258 (transmembrane protein 258)
- CNTN1 (contactin 1)
- CLU (clusterin)
- ACP2 (acid phosphatase 2, lysosomal)
- MPC2 (mitochondrial pyruvate carrier 2)
- TRAPPC11 (trafficking protein particle complex subunit 11)
- GDI2 (GDP dissociation inhibitor 2)
- SNCA (synuclein alpha)
- EPAS1 (endothelial PAS domain protein 1)
- ACP1 (acid phosphatase 1)
- AGPAT5 (1-acylglycerol-3-phosphate O-acyltransferase 5)
- CACNG4 (calcium voltage-gated channel auxiliary subunit gamma 4)
- CBLL1 (Cbl proto-oncogene like 1)
- EZH1 (enhancer of zeste 1 polycomb repressive complex 2 subunit)
- DIAPH1 (diaphanous related formin 1)
- ALDOB (aldolase, fructose-bisphosphate B)
- DHX9 (DExH-box helicase 9)
- POLD4 (DNA polymerase delta 4, accessory subunit)
- STIMATE (STIM activating enhancer)
- POLG2 (DNA polymerase gamma 2, accessory subunit)
- FCAR (Fc alpha receptor)
- DYNLT1 (dynein light chain Tctex-type 1)
- LMF2 (lipase maturation factor 2)
- IDH2 (isocitrate dehydrogenase (NADP(+)) 2)
- MNAT1 (MNAT1 component of CDK activating kinase)
- CDH6 (cadherin 6)
- PRB1 (proline rich protein BstNI subfamily 1)
- FSCN1 (fascin actin-bundling protein 1)
- POLE2 (DNA polymerase epsilon 2, accessory subunit)
- CZIB (CXXC motif containing zinc binding protein)
- NRP2 (neuropilin 2)
- CASP1 (caspase 1)
- DIO3 (iodothyronine deiodinase 3)
- GYG1 (glycogenin 1)

Down-regulated or lower (49):
ACAA2 ADCK2 AMDHD2 ANKRA2 AQP1 AQP4 ATG12 ATP2B1 B4GALT7 BBS7 BCKDHB BCLAF1 BZW1 CARMIL1 CCDC40 CD68 CDK10 CDK5RAP3 CDK8 CHRNA5 COIL COL10A1 COL4A3 COPZ1 DPP6
DPT DPYSL4 DYRK1B ECPAS EFCAB11 EIF1AX EPAS1 EXOG FAM13A FGA FOXM1 HFE KIAA0319L MRPL19 NRF1 NRG1 PPP1R17 PPP6R1 RAB3GAP2 RASGRP2 RGS10 SMNDC1 SPAG7 UTP25
